Gene list: WZ4002 NSCLC-Parental PC9-GR3 24hrs GSE75602
Species: Homo sapiens
Database: Enrichr library RNA-Seq Disease Gene and Drug Signatures from GEO
Study: GSE75602
Set type: genes differentially expressed between conditions of a GEO RNA-seq study
Resource: http://www.ncbi.nlm.nih.gov/geo/

Up-regulated or higher (497):
ABHD4, ABLIM1, ACACA, ACTG1, ACTN4, ADAM10, ADAM15, ADAM9, AGFG2, AGRN, AHNAK, AKR1B1, AKR1C2, AKR1C3, ALDH1A3, ALDH3A1, ALDH3B1, ALDH3B2, ALPG, ALPP, ALS2CL, AMFR, AMOTL1, AMOTL2, ANKRD13A,
ANO6, ANXA11, ANXA2, ANXA4, ANXA8, ANXA8L1, AOC1, AOPEP, AP000769, APBB2, APLP2, APMAP, APP, AQP3, ARHGAP18, ARHGAP23, ARHGAP29, ARHGAP35, ARHGEF12, ARHGEF28, ARID5B, ARPC1B, ARPC5, ASAH1, ASS1,
ATP11A, ATP13A3, ATP2B4, ATP6V1B1, ATP8B1, ATP9A, ATXN10, B2M, B4GALT1, B4GALT5, BCAM, BCL6, BICDL1, BMF, BPGM, BPIFB1, BTG1, C1RL, C1S, C6orf132, CALCOCO1, CALD1, CALR, CAMK2G, CAMK2N1,
CAPN1, CARHSP1, CAST, CASTOR3P, CAV1, CAVIN1, CCDC6, CCDC80, CCN1, CD164, CD24, CD59, CD82, CD9, CDA, CDC42EP3, CDC50A, CDH1, CDH3, CDV3, CELSR1, CEMIP2, CERS4, CGN, CHD3,
CHMP1B, CHP1, CILK1, CITED2, CLDN4, CLINT1, CLSTN3, CLU, CMBL, COL12A1, CRIM1, CTD-2545G14, CTDSP2, CTDSPL, CTNND1, CTSA, CTSD, CTSH, CUL4B, CXXC5, CYBRD1, CYP4F3, CYTH3, DAB2IP, DAG1,
DAPK1, DAZAP2, DDR1, DDX17, DEGS1, DEPP1, DHCR24, DHCR7, DNAJB2, DNAJC25-GNG10, DOCK8, DRAM1, DSTN, DTX4, DYNC1H1, EEF1A1, EEF1G, EEF2, EEIG1, EFHD1, EIF4A2, EIF4B, ELF3, EPPK1, EPS8L2,
ERBB3, ERMP1, ESYT2, EXT1, EZR, F11R, F3, FADS1, FAM107B, FASN, FBLN1, FBP1, FBXO32, FDPS, FGD3, FILIP1L, FLNA, FN1, FNBP1L, FNDC3B, FOSL2, FOXO3, FRK, FSTL1, FTH1,
FTL, FXYD3, G6PD, GAB2, GABARAP, GABARAPL1, GATA2, GBP1, GBP2, GLUL, GNAQ, GNG10, GNPTAB, GOLGB1, GPC1, GPRC5A, GPRC5B, GPX2, GRAMD2A, GRHL2, GRN, GSN, GSTK1, GSTP1, GTF2I,
GTF2IP4, HACD2, HDAC5, HEG1, HLA-A, HLA-B, HLA-C, HLA-E, HMGCR, HMGCS1, HPS5, HS6ST1, HSPA1A, HSPA1B, HSPB1, HSPG2, ICAM1, IDH1, IDH2, IFITM3, IGFBP3, IGFBP5, INHBB, INSIG1, ISYNA1,
ITM2B, ITPK1, JDP2, JUND, JUP, KANK1, KDM1A, KLF5, KLF8, KLHL24, KLHL5, KLK5, KRT15, KRT16, KRT18, KRT19, KTN1, LAMA5, LAMB2, LAMC1, LAMP1, LAMP2, LAPTM4A, LASP1, LDLR,
LGALS3, LIMA1, LITAF, LOXL4, LPCAT3, LRP10, LRRC61, LRRC8A, LRRK1, LSS, LUZP1, LY6E, LYN, MAB21L4, MAGED1, MAGED2, MAL, MAN1A1, MAP1B, MARCKS, MBTPS1, MLLT6, MMP14, MORF4L2, MPZL1,
MSMO1, MSN, MT-ATP6, MT-CO1, MT-CO2, MT-CO3, MT-CYB, MT-ND1, MT-ND4, MT-ND5, MT-ND6, MTRNR2L1, MTRNR2L12, MTRNR2L4, MTRNR2L6, MTRNR2L8, MUC1, MUC16, MUC20, MVD, MVP, MXD4, MYADM, MYH14, MYH9,
MYL6, MYO1C, MYO6, MYOF, NBR1, NCOA4, NCOA7, NDST1, NEDD9, NFE2L1, NOTCH2, NPEPPS, NR2F2, NRP2, NUCB1, OAT, OBSL1, OS9, OSBPL9, OSER1, OTUD1, PABPC4, PALM2AKAP2, PALS1, PATJ,
PAWR, PBX1, PCDH7, PCSK9, PDE4DIP, PDLIM1, PDP2, PDS5B, PERP, PGD, PHACTR2, PHLDB1, PIEZO1, PIGS, PIK3C2B, PINK1, PJA2, PLCD3, PLK2, PLPP3, PLS3, PLXNB1, PLXNB2, PNPLA6, POR,
PPL, PPM1H, PPP1CB, PPP2R3A, PPT1, PRDX1, PRDX6, PRPS1, PRSS23, PSAP, PSCA, PTGIS, PTGR1, PTMS, PTPN14, PTPRK, PTPRS, PTTG1IP, QPRT, RAB11FIP4, RAB5B, RALBP1, RARRES1, RASL11A, RBM47,
REPIN1, RHOB, RHOBTB3, RIPK4, RNF144B, RNF213, RPL13A, RPL15, RPS9, RRBP1, RTN3, RXRA, RXYLT1, S100A10, S100A11, SASH1, SCD, SCD5, SCNN1A, SCPEP1, SELENOP, SEMA5A, SERINC1, SERINC5, SERPINB5,
SESTD1, SGPL1, SGPP1, SH3GLB2, SKAP2, SKIL, SLC20A2, SLC29A3, SLC2A3, SLC44A2, SLC7A6, SLC7A7, SLC9D1, SLPI, SNAPC1, SOX4, SPINT1, SPP1, SQLE, SREBF2, ST13, ST14, ST6GAL1, STARD13, STAT3,
STEAP4, STK38, STS, SUSD6, SVIL, SYNE2, TAB3, TACC1, TACSTD2, TALDO1, TAPBP, TAX1BP1, TAX1BP3, TEAD1, TFPI2, TFRC, TIMP2, TIMP3, TINAGL1, TINCR, TJP1, TKT, TLE2, TLE5, TM9SF2,
TMBIM1, TMBIM6, TMC4, TMEM123, TMEM139, TMEM59, TMEM94, TMOD3, TMPRSS2, TMSB10, TMSB4X, TMT1A, TNFAIP2, TNFRSF21, TNS1, TNS3, TOP2B, TPM1, TPM4, TRAFD1, TRAM1, TRIM29, TTC7A, TUFT1, TXNIP,
TXNRD1, UBE2H, UBE2J1, UBL3, UGCG, UGT1A6, USP24, USP9X, VAMP8, VAT1, VCL, VGLL1, VPS13C, VWA1, WNT5A, WNT6, WNT7B, WWC1, WWP1, YPEL5, ZBED10P, ZYX

Down-regulated or lower (497):
CLIC1, ALDOA, HNRNPL, ANKRD11, TCP1, DNMT1, GRB10, AHSA1, HK1, RPS16, DCBLD2, SLC25A5, PCDH1, SF1, ITGA3, HNRNPF, RPL5, TUBB4B, MYBL2, CEBPB, EIF4G1, HSPA9, PSAT1, SPRY4, GSPT1,
ILF2, TUBA1B, YWHAQ, PLK1, UBE2S, ATP5MC3, TCOF1, YWHAG, PRMT1, TXN, YWHAB, RUVBL2, RCC2, SMAD3, HNRNPA3, ODC1, DLST, SMC4, SRSF1, TRIM28, HMGA1, NUP188, ENAH, EFHD2, HNRNPU,
AK2, DDIT4, TYMS, TOP2A, NUP205, CDC6, NAMPT, RPSA, COTL1, SLC7A11, PUF60, SBF1, CDK1, H2AX, CLUH, DIAPH1, MT-ND2, EEF1D, CCT5, SHMT2, EPRS1, PKN1, NCKAP1, GART, H3-3B,
XRCC5, TPI1, GARS1, CKAP2, HSPE1, PSMD1, DNAJC10, UHRF1, HPCAL1, TOMM40, ANO1, NOP56, CNOT1, ITPR3, CCT4, KIF2C, DDX21, PRC1, CTNNAL1, S100A9, SERPINE2, SACK1D, SLC7A1, RHOF, TSR1,
SLC2A4RG, CCT6A, BUB1, H2AZ1, CKAP5, KIF23, CCT3, CHCHD2, KARS1, USP10, LBR, NUSAP1, PAICS, ANKRD28, SEC61A1, PRPF8, EIF3D, ACSL3, PTGES3, EIF5A, ERRFI1, HMGN2, RPL35, SET, GAPDH,
ANPEP, LRP8, CCND1, FKBP1A, IPO9, TPM3, SLC3A2, EIF4G2, VANGL1, EIF1, ATAD2, ITPRID2, ARHGAP11A, SULF2, EGFR, PYGL, HNRNPH3, MCFD2, EIF4A1, FARSB, NACC1, TSPAN14, HSP90AA1, RPS3, RPL14,
HDGF, RPL4, NIBAN2, NDC1, HNRNPD, HMMR, SAPCD2, CSE1L, NQO1, PSMD2, LRRFIP1, TRA2B, RANGAP1, ADAMTS12, ABCC3, MRPL3, YBX1, IPO5, CCT2, CS, FUS, VEGFA, AC013461, RPA1, NAP1L1,
ETV4, HSPH1, GALNT10, SUSD2, IRF2BP2, PHGDH, ZWINT, CYC1, RCN1, DPYSL2, ATP5F1B, PRELID1, PA2G4, RACK1, HSPA5, GOT2, AMD1, MSH6, MAP4K4, HKDC1, PMEPA1, GPT2, NFE2L3, TARS1, PHC2,
TRIP13, MCM7, BRI3BP, TPD52L2, RPL8, PRKDC, RPS10, TMPO, HAT1, CCNB1, ASPM, YARS1, COL6A1, TXNDC5, MTHFD2, CDCA5, EIF4H, CTNNB1, CSDE1, NCAPD3, ASPH, DHX9, ZFHX3, HNRNPUL1, MARS1,
PSMA7, WDR43, LSM4, PPP2CA, DLGAP5, PSME3, ATF4, EIF2S3, NSUN2, PRELID3B, PGK1, HSP90AB1, MACROH2A1, PCNA, SSRP1, ITGB5, CENPF, ETV5, PFN1, NME1, PHB1, SAE1, RBMX, MAT2A, FBL,
MAL2, LRPPRC, CYCS, HNRNPC, CMIP, SERBP1, NCAPG, MCM4, TACC3, PPM1G, NEDD4L, RRM1, RFWD3, CDCA7, RPL6, IRAK1, SLC38A1, MT2A, SRSF3, CANX, SLC1A5, TOP1, TRIB1, CAB39, FAM120A,
PPIA, ITGBL1, STC2, EIF3M, TRIB2, TTLL12, GATAD2A, KRT7, MPRIP, CD44, PODXL, RPL7L1, MCM3, EPCAM, CDK4, ASNS, NAA50, HMGB1, GMPS, MCM6, ABCE1, NUP210, KHSRP, DDX18, PRPF19,
CDCA7L, SLC43A3, AFAP1, RTN4, MCM5, FOSL1, FKBP4, NSD2, EIF2S2, COLGALT1, FANCI, SMC6, ATXN2L, RAI14, VARS1, PSMD11, USP1, SFPQ, DKC1, FLOT1, MKI67, NCAPD2, BCLAF1, TUFM, EIF1AX,
ESRP1, KPNA2, SLCO4A1, SYNCRIP, NOLC1, PTPN11, DHRS2, SF3B3, DDX39B, RAN, FEN1, NUP155, UBASH3B, ZFP91, ARF6, INCENP, TUBB, XPO6, ARL6IP1, DDX46, TPX2, MATR3, STIP1, FOXM1, PTP4A2,
HNRNPH1, TUBA1C, SLC35F2, RNPS1, NUP160, SCRIB, TSC22D1, U2AF2, TFDP1, DUSP4, YWHAE, HSPD1, BZW1, IPO7, EPHA2, HNRNPAB, ANLN, OLA1, FXYD5, NPM1, SPINT2, TRAP1, AHCY, F2RL1, CLTC,
LDHB, ASAP1, LDHA, RANBP1, SLC7A5, NCOR2, PTMA, PPIF, GPSM2, HMGB2, NASP, ENO1, LRRC59, TOX2, FAM168B, DHX15, S100A16, LARP1, KPNB1, DNMBP, PTBP1, CALM2, ANP32B, CDCP1, CDC20,
RAD21, NME2, PHB2, CCNA2, CFL1, PSMC3, HCFC1, ATP1A1, EMP1, SRSF2, LMNB1, HNRNPM, MAPK13, CNBP, PGAM1, HNRNPA2B1, ECT2, RRM2, NUDT21, GPI, DEPDC1, ITGA2, RSL1D1, NCAPG2, IARS1,
BRD4, TRIB3, PKM, HNRNPK, EBNA1BP2, VDAC1, SNRPB, UPP1, NF2, ITGA6, EIF3B, MCM2, PPA1, XPO1, C19orf48P, PHLDA1, AP2B1, STRAP, TGM2, LPCAT1, SARS1, RPS17, LMNB2, LARS1, TRIM25,
AURKA, CBX5, G3BP1, BRCA1, EIF2S1, YWHAZ, CHD4, ILF3, UBE2C, EIF3I, MTHFD1, H1-0, RAD23B, CKS1B, HMGA2, BIRC5, ZFP36L1, CALB2, EIF3A, HSPA8, XRCC6, PRNP, HSPA4, PRRC2A, HNRNPA1,
C1QBP, ERH, SDC1, HIF1A, MYBBP1A, SLC20A1, CCT7, EIF3C, BOP1, CHST11, NUCLEOLIN, CBX3, NUCKS1, GLO1, ROCK2, IGFBP4, SNRNP200, LRRC8D, XPOT, TFAM, EIF5, LAMA4
